Cell-essential genes from a targeted transcription factor screen in CFPAC-1
Homo sapiens, BioGRID ORCS

this is not a genome-wide screen; the authors screened a targeted transcription factor domain library in AML versus non-AML cells

Cells: CFPAC-1 (Pancreatic Ductal Adenocarcinoma Cell Line)
Setup: Timecourse, 12 Doublings
Phenotype: cell proliferation
Library: CRISPRn Targeted Transcription Factor Domain Library (Vakoc, 2018) (CRISPRn, knockout, Cas9)
Format: Pool, negative selection
Genes scored: 1427
Analysis: Log2 Fold Change (L2FC)
Hit criterion: Score.1 (CRISPR Score (CS)) < -1.5
Study: Tarumoto Y (2018), PMID 29526696

Hits (150):
- FOSL1 (FOS like 1, AP-1 transcription factor subunit): CRISPR Score (CS) -7.96
- MYC (MYC proto-oncogene, bHLH transcription factor): CRISPR Score (CS) -7.54
- SRF (serum response factor): CRISPR Score (CS) -7.49
- TERF2 (telomeric repeat binding factor 2): CRISPR Score (CS) -6.88
- TTF1 (transcription termination factor 1): CRISPR Score (CS) -6.6
- ZFP91 (ZFP91 zinc finger protein, atypical E3 ubiquitin ligase): CRISPR Score (CS) -6.08
- ATF4 (activating transcription factor 4): CRISPR Score (CS) -5.76
- ZPR1 (ZPR1 zinc finger): CRISPR Score (CS) -5.73
- MAX (MYC associated transcriptional regulator X): CRISPR Score (CS) -5.71
- YBX1 (Y-box binding protein 1): CRISPR Score (CS) -5.52
- ZBTB17 (zinc finger and BTB domain containing 17): CRISPR Score (CS) -5.32
- HNF1B (HNF1 homeobox B): CRISPR Score (CS) -5.32
- ZNF207 (zinc finger protein 207): CRISPR Score (CS) -5.18
- ONECUT2 (one cut homeobox 2): CRISPR Score (CS) -4.98
- NRF1 (nuclear respiratory factor 1): CRISPR Score (CS) -4.89
- SMARCE1 (SWI/SNF related BAF chromatin remodeling complex subunit E1): CRISPR Score (CS) -4.65
- ZNF335 (zinc finger protein 335): CRISPR Score (CS) -4.5
- GABPA (GA binding protein transcription factor subunit alpha): CRISPR Score (CS) -4.44
- NFYA (nuclear transcription factor Y subunit alpha): CRISPR Score (CS) -4.44
- SNAPC4 (small nuclear RNA activating complex polypeptide 4): CRISPR Score (CS) -4.42
- HINFP (histone H4 transcription factor): CRISPR Score (CS) -4.38
- GTF3A (general transcription factor IIIA): CRISPR Score (CS) -4.2
- TGIF1 (TGFB induced factor homeobox 1): CRISPR Score (CS) -4.17
- CTCF (CCCTC-binding factor): CRISPR Score (CS) -3.94
- MEOX1 (mesenchyme homeobox 1): CRISPR Score (CS) -3.83
- YY1 (YY1 transcription factor): CRISPR Score (CS) -3.76
- ISL1 (ISL LIM homeobox 1): CRISPR Score (CS) -3.75
- JUND (JunD proto-oncogene, AP-1 transcription factor subunit): CRISPR Score (CS) -3.73
- GLI4 (GLI family zinc finger 4): CRISPR Score (CS) -3.7
- JUNB (JunB proto-oncogene, AP-1 transcription factor subunit): CRISPR Score (CS) -3.68
- MYBL1 (MYB proto-oncogene like 1): CRISPR Score (CS) -3.67
- TERF1 (telomeric repeat binding factor 1): CRISPR Score (CS) -3.6
- UBTF (upstream binding transcription factor): CRISPR Score (CS) -3.53
- ZNF407 (zinc finger protein 407): CRISPR Score (CS) -3.42
- CEBPB (CCAAT enhancer binding protein beta): CRISPR Score (CS) -3.35
- NR2F2 (nuclear receptor subfamily 2 group F member 2): CRISPR Score (CS) -3.27
- ZSCAN1 (zinc finger and SCAN domain containing 1): CRISPR Score (CS) -3.26
- ZNF653 (zinc finger protein 653): CRISPR Score (CS) -3.23
- FOXD4L5 (forkhead box D4 like 5): CRISPR Score (CS) -3.16
- SSRP1 (structure specific recognition protein 1): CRISPR Score (CS) -3.15
- ZNF778 (zinc finger protein 778): CRISPR Score (CS) -3.08
- HSF1 (heat shock transcription factor 1): CRISPR Score (CS) -3.07
- FOXD4 (forkhead box D4): CRISPR Score (CS) -3.07
- FOSL2 (FOS like 2, AP-1 transcription factor subunit): CRISPR Score (CS) -3.05
- TCF7L2 (transcription factor 7 like 2): CRISPR Score (CS) -3.01
- NFYB (nuclear transcription factor Y subunit beta): CRISPR Score (CS) -2.99
- NFYC (nuclear transcription factor Y subunit gamma): CRISPR Score (CS) -2.94
- CDC5L (cell division cycle 5 like): CRISPR Score (CS) -2.92
- ZNF276 (zinc finger protein 276): CRISPR Score (CS) -2.9
- THAP12 (THAP domain containing 12): CRISPR Score (CS) -2.87
- ZNF143 (zinc finger protein 143): CRISPR Score (CS) -2.83
- PHOX2A (paired like homeobox 2A): CRISPR Score (CS) -2.83
- FOXD4L6 (forkhead box D4 like 6): CRISPR Score (CS) -2.82
- CERS4 (ceramide synthase 4): CRISPR Score (CS) -2.81
- HOXB6 (homeobox B6): CRISPR Score (CS) -2.77
- DMRT2 (doublesex and mab-3 related transcription factor 2): CRISPR Score (CS) -2.77
- POU2F3 (POU class 2 homeobox 3): CRISPR Score (CS) -2.69
- VEZF1 (vascular endothelial zinc finger 1): CRISPR Score (CS) -2.69
- MLX (MAX dimerization protein MLX): CRISPR Score (CS) -2.67
- FOXD4L1 (forkhead box D4 like 1): CRISPR Score (CS) -2.65
- ZBTB14 (zinc finger and BTB domain containing 14): CRISPR Score (CS) -2.62
- ZZZ3 (zinc finger ZZ-type containing 3): CRISPR Score (CS) -2.55
- HOXB7 (homeobox B7): CRISPR Score (CS) -2.51
- ZNF536 (zinc finger protein 536): CRISPR Score (CS) -2.49
- ZNF787 (zinc finger protein 787): CRISPR Score (CS) -2.49
- ZFX (zinc finger protein X-linked): CRISPR Score (CS) -2.48
- SNAI1 (snail family transcriptional repressor 1): CRISPR Score (CS) -2.46
- MESP1 (mesoderm posterior bHLH transcription factor 1): CRISPR Score (CS) -2.44
- NEUROD2 (neuronal differentiation 2): CRISPR Score (CS) -2.43
- ZNF236 (zinc finger protein 236): CRISPR Score (CS) -2.41
- HOXC6 (homeobox C6): CRISPR Score (CS) -2.41
- SREBF1 (sterol regulatory element binding transcription factor 1): CRISPR Score (CS) -2.38
- TFAP4 (transcription factor AP-4): CRISPR Score (CS) -2.37
- SOX9 (SRY-box transcription factor 9): CRISPR Score (CS) -2.37
- ZNF8 (zinc finger protein 8): CRISPR Score (CS) -2.33
- PRDM12 (PR/SET domain 12): CRISPR Score (CS) -2.32
- NFE2 (nuclear factor, erythroid 2): CRISPR Score (CS) -2.31
- MAFF (MAF bZIP transcription factor F): CRISPR Score (CS) -2.31
- ARID4A (AT-rich interaction domain 4A): CRISPR Score (CS) -2.28
- TSC22D4 (TSC22 domain family member 4): CRISPR Score (CS) -2.27
- ZFP36L1 (ZFP36 like 1 zinc finger CCCH-type): CRISPR Score (CS) -2.27
- RFX2 (regulatory factor X2): CRISPR Score (CS) -2.26
- NR1D1 (nuclear receptor subfamily 1 group D member 1): CRISPR Score (CS) -2.25
- ZBTB25 (zinc finger and BTB domain containing 25): CRISPR Score (CS) -2.24
- PBRM1 (polybromo 1): CRISPR Score (CS) -2.22
- ZFAT (zinc finger and AT-hook domain containing): CRISPR Score (CS) -2.21
- ZMIZ1 (zinc finger MIZ-type containing 1): CRISPR Score (CS) -2.21
- CSDC2 (cold shock domain containing C2): CRISPR Score (CS) -2.2
- HOXB4 (homeobox B4): CRISPR Score (CS) -2.2
- ZNF333 (zinc finger protein 333): CRISPR Score (CS) -2.18
- GLIS2 (GLIS family zinc finger 2): CRISPR Score (CS) -2.12
- OSR1 (odd-skipped related transcription factor 1): CRISPR Score (CS) -2.08
- OTP (orthopedia homeobox): CRISPR Score (CS) -2.07
- NSD2 (nuclear receptor binding SET domain protein 2): CRISPR Score (CS) -2.04
- THAP1 (THAP domain containing 1): CRISPR Score (CS) -2.03
- DNAJC2 (DnaJ heat shock protein family (Hsp40) member C2): CRISPR Score (CS) -2.02
- STAT3 (signal transducer and activator of transcription 3): CRISPR Score (CS) -2.02
- CEBPZ (CCAAT enhancer binding protein zeta): CRISPR Score (CS) -2.01
- ZNF77 (zinc finger protein 77): CRISPR Score (CS) -2
- HLX (H2.0 like homeobox): CRISPR Score (CS) -1.97
- TFDP1 (transcription factor Dp-1): CRISPR Score (CS) -1.95
- ARID2 (AT-rich interaction domain 2): CRISPR Score (CS) -1.92
- NFE2L2 (NFE2 like bZIP transcription factor 2): CRISPR Score (CS) -1.88
- HAND1 (heart and neural crest derivatives expressed 1): CRISPR Score (CS) -1.86
- ZNF169 (zinc finger protein 169): CRISPR Score (CS) -1.86
- MEIS3 (Meis homeobox 3): CRISPR Score (CS) -1.86
- KLF3 (KLF transcription factor 3): CRISPR Score (CS) -1.85
- ELF2 (E74 like ETS transcription factor 2): CRISPR Score (CS) -1.84
- HOMEZ (homeobox and leucine zipper encoding): CRISPR Score (CS) -1.83
- PRDM5 (PR/SET domain 5): CRISPR Score (CS) -1.8
- SIX5 (SIX homeobox 5): CRISPR Score (CS) -1.79
- ZBTB11 (zinc finger and BTB domain containing 11): CRISPR Score (CS) -1.78
- ZNF48 (zinc finger protein 48): CRISPR Score (CS) -1.76
- ZSCAN23 (zinc finger and SCAN domain containing 23): CRISPR Score (CS) -1.75
- FOXC1 (forkhead box C1): CRISPR Score (CS) -1.75
- ZNF777 (zinc finger protein 777): CRISPR Score (CS) -1.75
- E2F4 (E2F transcription factor 4): CRISPR Score (CS) -1.74
- ZBTB42 (zinc finger and BTB domain containing 42): CRISPR Score (CS) -1.73
- CEBPE (CCAAT enhancer binding protein epsilon): CRISPR Score (CS) -1.72
- GLIS1 (GLIS family zinc finger 1): CRISPR Score (CS) -1.72
- ZNF445 (zinc finger protein 445): CRISPR Score (CS) -1.71
- ZNF541 (zinc finger protein 541): CRISPR Score (CS) -1.71
- DMRT3 (doublesex and mab-3 related transcription factor 3): CRISPR Score (CS) -1.71
- TWIST1 (twist family bHLH transcription factor 1): CRISPR Score (CS) -1.7
- NANOG (Nanog homeobox): CRISPR Score (CS) -1.69
- GBX2 (gastrulation brain homeobox 2): CRISPR Score (CS) -1.69
- EMX2 (empty spiracles homeobox 2): CRISPR Score (CS) -1.69
- ZNF2 (zinc finger protein 2): CRISPR Score (CS) -1.67
- SETDB1 (SET domain bifurcated histone lysine methyltransferase 1): CRISPR Score (CS) -1.66
- ONECUT3 (one cut homeobox 3): CRISPR Score (CS) -1.66
- SIX3 (SIX homeobox 3): CRISPR Score (CS) -1.66
- ZNF251 (zinc finger protein 251): CRISPR Score (CS) -1.66
- BHLHA9 (basic helix-loop-helix family member a9): CRISPR Score (CS) -1.65
- PRRX1 (paired related homeobox 1): CRISPR Score (CS) -1.65
- KLF15 (KLF transcription factor 15): CRISPR Score (CS) -1.65
- ZNF234 (zinc finger protein 234): CRISPR Score (CS) -1.65
- BMAL2 (basic helix-loop-helix ARNT like 2): CRISPR Score (CS) -1.61
- DMRTA1 (DMRT like family A1): CRISPR Score (CS) -1.61
- FOXO6 (forkhead box O6): CRISPR Score (CS) -1.61
- ZNF687 (zinc finger protein 687): CRISPR Score (CS) -1.59
- MTF1 (metal regulatory transcription factor 1): CRISPR Score (CS) -1.58
- HOXD9 (homeobox D9): CRISPR Score (CS) -1.57
- HOXB5 (homeobox B5): CRISPR Score (CS) -1.56
- NFKB2 (nuclear factor kappa B subunit 2): CRISPR Score (CS) -1.54
- CERS2 (ceramide synthase 2): CRISPR Score (CS) -1.53
- KLF5 (KLF transcription factor 5): CRISPR Score (CS) -1.51
- NR4A1 (nuclear receptor subfamily 4 group A member 1): CRISPR Score (CS) -1.51
- ZNF358 (zinc finger protein 358): CRISPR Score (CS) -1.51
- ELK1 (ETS transcription factor ELK1): CRISPR Score (CS) -1.5
- E2F3 (E2F transcription factor 3): CRISPR Score (CS) -1.5
